BRD-K88994971
Homo sapiens, Harmonizome dataset LINCS L1000 CMAP Chemical Perturbation Consensus Signatures

Set type: small molecule perturbation
Association: gene-small molecule associations by differential expression of gene following small molecule perturbation
Measurement: gene expression by L1000 assay

Increased expression (1):
- ADIPOQ (adiponectin, C1Q and collagen domain containing)

Decreased expression (2):
PRPF4, ALDOA
